Organism: Homo sapiens
Source: Harmonizome dataset LINCS L1000 CMAP Chemical Perturbation Consensus Signatures
Set type: small molecule perturbation
Association: gene-small molecule associations by differential expression of gene following small molecule perturbation
Measurement: gene expression by L1000 assay

Increased expression (4):
NFE2L2, FAM234B, ITPR2, PSMD2

Decreased expression (7):
RPS6, KLK12, LMTK1, PSMB10, TFF3, ADAP1, AVPR1B

Gene set: BRD-K49640920
